# betazole-1690

Organism: Homo sapiens
Source: Harmonizome dataset CMAP Signatures of Differentially Expressed Genes for Small Molecules
Set type: small molecule perturbation
Association: gene-small molecule associations by differential expression of gene following small molecule perturbation
Measurement: gene expression by microarray

Increased expression (98):
PLXNB3, SH2B1, SNORA21, SFRP4, RNF126P1, PRDX2, LRCH4, MAN2A2, RHPN1-AS1, PTCRA, MAFB, ZBTB48, BMP4, AP1S2, CHST7, FNDC3A, TGFB1I1, PLCB1, LRRFIP1, ISG20, IDI2-AS1, HOXC8, RPL7, ARL2BP, APOC4,
GPR21, SRRT, FMOD, ARTN, TUBA3C, TLE4, MBTPS2, NR4A1, DLGAP4, ERMAP, TMT1A, PLIN2, BTF3P11, DHX34, USP20, TPMT, PLCE1, KLK13, PVR, YIPF4, SIM2, ACTR5, NAIP, OSGIN2, CHML,
ZFPL1, TRPV6, DCTN1, CDK18, NOP16, FKBP10, CLEC4E, FSCN1, IGFBP6, GAMT, RASIP1, HS3ST3A1, GPR137, SCAMP1, ST7, ADAM22, TTLL5, FLJ11710, NMT2, PLK4, FADS3, TTC38, SLC25A37, PPP2R5B, DNAJB5,
EFNA3, TNFRSF8, SIRT3, FBXO41, MBD1, ADAM8, MTMR3, MYCL, USP36, TRABD, KCNG1, ATXN10, NR3C1, KIF3C, ZDHHC11, G3BP1, TFPI, POFUT1, ZNF318, FOXO4, CDC25C, OGFR, SLC6A6

Decreased expression (99):
- ABCA11P (ATP binding cassette subfamily A member 11, pseudogene)
- ACOT8 (acyl-CoA thioesterase 8)
- ACSF2 (acyl-CoA synthetase family member 2)
- ACYP1 (acylphosphatase 1)
- AKR1C3 (aldo-keto reductase family 1 member C3)
- ALS2CL (ALS2 C-terminal like)
- ANKRD11 (ankyrin repeat domain 11)
- APOD (apolipoprotein D)
- APPL1 (adaptor protein, phosphotyrosine interacting with PH domain and leucine zipper 1)
- ARF5 (ARF GTPase 5)
- ARHGAP10 (Rho GTPase activating protein 10)
- ARHGAP11A (Rho GTPase activating protein 11A)
- ARHGAP45 (Rho GTPase activating protein 45)
- ARRB1 (arrestin beta 1)
- ASPHD1 (aspartate beta-hydroxylase domain containing 1)
- BAHD1 (bromo adjacent homology domain containing 1)
- BBS7 (Bardet-Biedl syndrome 7)
- BCL11B (BCL11 transcription factor B)
- BCL2L2 (BCL2 like 2)
- BCL9 (BCL9 transcription coactivator)
- C1orf115 (chromosome 1 open reading frame 115)
- CAMKMT (calmodulin-lysine N-methyltransferase)
- CCNT1 (cyclin T1)
- CGREF1 (cell growth regulator with EF-hand domain 1)
- CIDEC (cell death inducing DFFA like effector c)
- CISH (cytokine inducible SH2 containing protein)
- CLN6 (CLN6 transmembrane ER protein)
- CLUHP3 (CLUH pseudogene 3)
- CNN2 (calponin 2)
- CRABP1 (cellular retinoic acid binding protein 1)
- DGKD (diacylglycerol kinase delta)
- DHRS11 (dehydrogenase/reductase 11)
- EGR3 (early growth response 3)
- EHD4 (EH domain containing 4)
- EVPL (envoplakin)
- FAM86C1P (family with sequence similarity 86 member C1, pseudogene)
- FANCF (FA complementation group F)
- FBXW12 (F-box and WD repeat domain containing 12)
- FBXW7 (F-box and WD repeat domain containing 7)
- FLVCR2 (FLVCR choline and putative heme transporter 2)
- FOXD1 (forkhead box D1)
- FSTL3 (follistatin like 3)
- GALT (galactose-1-phosphate uridylyltransferase)
- GBF1 (golgi brefeldin A resistant guanine nucleotide exchange factor 1)
- GIT1 (GIT ArfGAP 1)
- GNA12 (G protein subunit alpha 12)
- GPR19 (G protein-coupled receptor 19)
- GUSBP3 (GUSB pseudogene 3)
- HCFC2 (host cell factor C2)
- HIRA (histone cell cycle regulator)
- HMOX1 (heme oxygenase 1)
- IFT70A (intraflagellar transport 70A)
- IRF2 (interferon regulatory factor 2)
- KIF18A (kinesin family member 18A)
- KLF3 (KLF transcription factor 3)
- KLHL26 (kelch like family member 26)
- KLHL36 (kelch like family member 36)
- LAMB3 (laminin subunit beta 3)
- LIG4 (DNA ligase 4)
- LOC100287590
- LRFN3 (leucine rich repeat and fibronectin type III domain containing 3)
- MAPKBP1 (mitogen-activated protein kinase binding protein 1)
- MBOAT2 (membrane bound glycerophospholipid O-acyltransferase 2)
- MGA (MAX dimerization protein MGA)
- MINDY3 (MINDY lysine 48 deubiquitinase 3)
- MSL2 (MSL complex subunit 2)
- MTMR6 (myotubularin related protein 6)
- NALF2 (NALCN channel auxiliary factor 2)
- NIPAL2 (NIPA like domain containing 2)
- NLK (nemo like kinase)
- NRGN (neurogranin)
- NRSN2 (neurensin 2)
- PFDN6 (prefoldin subunit 6)
- POLH (DNA polymerase eta)
- PSKH1 (protein serine kinase H1)
- PTPRU (protein tyrosine phosphatase receptor type U)
- QSER1 (glutamine and serine rich 1)
- RARS1 (arginyl-tRNA synthetase 1)
- RNF170 (ring finger protein 170)
- RSF1 (remodeling and spacing factor 1)
- SHROOM2 (shroom family member 2)
- SLC20A2 (solute carrier family 20 member 2)
- SMG9 (SMG9 nonsense mediated mRNA decay factor)
- SNAPC1 (small nuclear RNA activating complex polypeptide 1)
- SOWAHC (sosondowah ankyrin repeat domain family member C)
- SYBU (syntabulin)
- TIMM50 (translocase of inner mitochondrial membrane 50)
- TNKS2 (tankyrase 2)
- TNS2 (tensin 2)
- TRAPPC11 (trafficking protein particle complex subunit 11)
- TRIP10 (thyroid hormone receptor interactor 10)
- USF2 (upstream transcription factor 2, c-fos interacting)
- VASH1 (vasohibin 1)
- VPS33A (VPS33A core subunit of CORVET and HOPS complexes)
- WDR19 (WD repeat domain 19)
- WDR76 (WD repeat domain 76)
- ZNF212 (zinc finger protein 212)
- ZNF573 (zinc finger protein 573)
- ZW10 (zw10 kinetochore protein)
